# Secobarbital-20 mg/kg in Water-Rat-Liver-0.25d

Organism: Rattus norvegicus
Source: Enrichr library DrugMatrix
Set type: genes differentially expressed in rat or human cells and tissues after a compound
Resource: https://ntp.niehs.nih.gov/drugmatrix/

Up-regulated or higher (356):
Aadac, Aadat, Abat, Abcb11, Abcc2, Abhd8, Acadm, Acsl1, Acsl4, Actl6a, Adamts1, Adh4, Adora3, Adra1b, Adtrp, Ahcy, Ak2, Akr1c14, Akr1d1, Alas1, Alb, Aldh3a2, Amacr, Aox1, Apoa2,
Apoa5, Apoe, Arf5, Asgr1, Asgr2, Atp5f1a, Atp5mc3, Atp5mf, Atp5pb, Avpr1a, Azgp1, Baat, Babam2, Bcap31, Bkgd, Bola3, Bsg, Btbd1, Btf3l4, C10h5orf15, C18h18orf32, C1galt1c1, C1s, C3, C4bpa,
C4bpb, C5l1, C9, Calm2, Canx, Cbs, Cd14, Cd1d1, Cdc50a, Cebpa, CES5, Cfi, Chmp5, Chordc1, Chrac1, Chst10, Churc1, Ciao2a, Cib2, Clk4, Cmbl, Cnih4, Commd6, Comt, Cops4,
Coq3, Cox18, Cox5a, Cox7b, Cp, Cpq, Crem, Crot, Csrp1, Cth, Ctsc, Ctsl, Cul3, Cxcl12, Cxcl9, Cyp2a2, Cyp2c11, Cyp2c6, Cyp3a18, Cyp3a23-3a1, Cyp3a9, Cyp7a1, Dcxr, Ddc, Depp1,
Dhtkd1, Dmgdh, Dnajc15, Dnpep, Dpys, Dram2, Dus1l, Dusp11, Echdc2, Eci3, Eef1b2, Ehhadh, Eif4e, Eif5, Ephx1, Ethe1, Faap24, Fads1, Fahd2a, Fbp1, Fbxw5, Fcna, Fgb, Fgf9, Fmc1,
Ftcd, Galnt11, Gamt, Gars1, Gc, Gck, Gckr, Gclm, Ghdc, Glod5, Glrx3, Glul, Glyatl2, Gnmt, Gnpnat1, Golga7, Gstm1, Gsta3, Gstt3, Gtf2h5, Hadhb, Hao2, Hdip1, Hebp1, Herpud1, Hexa,
Hibadh, Hmgcr, Hnrnpk, Hnrnpm, Hoga1, Hsd17b10, Hsd17b12, Hsd17b2, HSD3B, Hsd3b7, Hspa5, Hspa8, Hspb8, Hspe1, Htra1, Ibsp, Ifrd1, Inhbe, Insig2, Irak1, Isca2, Itih4, Jtb, Kcna2, Kgd4,
Krcc1, Lactb2, Ldhal1, Ldhd, Ltap1, Lyz2, Mal2, Map2k5, Masp2, Mbl1, Med21, Mgat3, Mpc1, Mrpl14, Mrpl15, Mrpl18, Mrpl50, Mrpl53, Mrps23, Mrps5, Mrps7, Msmo1, Mst1, Nae1, Naxd,
Ndfip1, Ndufa5, Ndufb5, Nfe2l2, Nipsnap3a, Nlgn2, Nme3, Nptxr, Nr1h4, Oaf, P4hb, Pabir1, Pawr, Pbld1, Pccb, Pdcd6ip, Pdia5, Pecr, Pef1, Pfdn1, Pfdn5, Pgk1, Pgrmc1, Phb2, Phpt1,
Pklr, Plg, Plrg1, Pold4, Polg2, Polr2f, Pon2, Pop5, Popdc2, Ppcs, Ppp1cb, Ppp4r3a, Prdx2, Prdx4, Prelid1, Psma1, Psma2, Psma4, Psma5, Psma6, Psmb10, Psmb3, Psmb4, Psmb7, Psmc2,
Psmd12, Psmd2, Psmd5, Psmd9, Psme1, Puf60, Rab17, Rab5if, Ran, Ranbp9, Rbis, Rbm8a, Rbp1, Rdh7, Rexo2, Rida, Rnase4, Rnaset2, Rnf130, Rnpc3, Rpl12, Rpl23, Rpl32, Rpl35a, Rpl6,
Rps17, Rps19, Rps20, Rps6, Rps7-ps20, Rps8, Rpsa, Rrp7a, Sar1b, Sccpdh, Sdhd, Sec11a, Selenbp1, Selenoh, Selenop, Sephs2, Serpina10, Serpina3c, Serpina3m, Sert1, Sfpq, Shmt2, Sigmar1, Slc27a2, Slc31a2,
Slc39a8, Slpi, Smad5, Snrnp27, Snrpel1, Sqor, Srsf11, Stbd1, Stmn1, Stmp1, Suclg1, SULT1C1, Sult1e1, Sult2a1, Tacr1, Taldo1, Tars1, Tbca, Tbce, Tceal8, Tfam, Timm10, Timm8a1, Tm4sf4, Tm9sf2,
Tmed2, Tmem14c, Tmem223, Tmem256, Tmt1a, Tram1, Tsku, Tspan12, Ttn, Tubb4b, Txn1, Txndc15, Tyrobp, Ube2l6, Ugp2, UGT1A6, Ugt2b15, Uqcrh, Uxt, Vcf1, Vdac2, Vkorc1, Vmp1, Vps51, Wfdc2,
Yipf1, Zfand6, Zfp189, Zfp260, Zfp354a

Down-regulated or lower (244):
A2m, Abhd14b, Acaa1b, Acaa2, Acad8, Acadl, Acox2, Acp2, Adh1c, Adhfe1, Adi1, Agxt2, Akap4, Akr1a1, Aldh6a1, Amfr, Anapc5, Apoa1, Apoc1, Arg1, Aspg, Atp5mc2, Atp6v1c1, Bach1, Baz1b,
Bri3, Bzw1, C13h1orf115, C1qbp, C1qc, Ca3, Cavin3, Ccl6, Cd302, Cd74, Cdc42, Cdh1, Cdo1, Cideb, Cisd1, Coa5, Cops9, Copz1, Cpb2, Cpt1a, Creg1, Cuta, Cxcl1, Cxxc5, Cyb5a,
Cyp17a1, Cyp1a2, Cyp2c22, Cyp2e1, Cyp4f6, Cyp51, Dab2ip, Ddx6, Degs1, Desi2, Dgat2, Dhrs1, Dlc1, Dnajc9, Dpyd, Dsp, Ece1, Echs1, Eef1g, Ei24, Emc2, Emc3, Erp29, F10, Fabp7,
Fads2, Farsb, Fcgrt, Fetub, Fh, Fkbp1a, Fmo1, Fth1, G0s2, Gbe1, Gchfr, Gda, Gjb1, Grhpr, Gspt1, Gsta2, Haao, Hacl1, Hadh, Hp, Hprt1, Hrg, Icam1, Id3, Ier2,
Immt, Itih3, Itpa, Kank1, Kansl2, Kat2b, Kdelr2, Lamp1, Lamtor1, Lamtor2, Laptm4b, Ldha, Lhpp, LOC100125365, Lrp1, Lrpprc, Lypla2, Macrod1, Manbal, Manf, Marchf6, Mat1a, Mgat4b, Mgst1, Mpnd,
Mrfap1, Mrps12, Mtarc1, Mtarc2, Mtss1, Nap1l4, Naxe, Ncln, Ndufb11, Ndufb7, Ndufs2, Ndufs7, Nedd4, Nfib, Nipsnap1, Nme2, Npc2, Nrbp2, Nsdhl, Nsun2, Optn, Os9, Osbpl9, Osgin1, Pah,
Papss2, Pck1, Pdia3, Peli1, Pemt, Pgam1, Pgap6, Pigr, Plbd2, Plpp3, Pmvk, Pnrc1, Pc, Pon1, Ppa1, Ppp1ca, Ppp2r1b, Prdx1, Prkd3, Proc, Prodh1, Prodh2, Psmd13, Psmg1, Ptgr1,
Pts, Pttg1ip, Pxmp2, Rab6a, Rarres2, Rbbp7, Rdh16, Retsat, RGD1309362, RGD1561181, RGD1563521, RGD1565157, Rnf10, Rpl10, Rpl39, Rps10, Rps15, Rps3a, RT1-Da, S100b, Sdf2l1, Sds, Selenof, Serpina3n, Serpind1,
Serping1, Slc19a2, Slc25a25, Slc25a30, Smpd1, Sod1, Sorbs1, Sparc, Srrm2, St3gal6, Stap2, Stard10, Stat2, Stradb, Sumo3, Swi5, Tcp11l2, Thada, Tmbim6, Tmed7, Tmem176a, Tmem205, Tmem50a, Tnfsf12, Tprg1l,
Tpt1, Trappc6a, Tspan31, Tst, Tuba1b, Ube2f, Ube2z, Ubl4a, Upb1, Urah, Use1, Uso1, Vegfa, Vtn, Wbp1l, Wbp2, Wdr83os, Zfp36, Zfp36l1
